Silenced gene: CTR9
Species: Homo sapiens
Database: CM4AI KOLF21J CRISPRi Gene Perturbation Atlas, Harmonizome

Up-regulated genes (572):
A2ML1, ABCB1, ABCD3, ACSBG1, ACSM6, ADAM21, ADAMTS1, ADAP2, ADARB1, ADCY5, ADCY8, ADM2, AGFG2, AHCY, AK1, AKAP13, ALDH1A3, ALDOC, AMIGO2, ANKAR, ANKDD1B, ANKMY2, ANKRD13A, ANKRD45, ANKRD53,
ANKRD7, ANP32A, AP2A2, APOC2, ARHGEF25, ARHGEF6, ARL10, ARPIN, ARX, ASB1, ASB16, ASMTL, ATF3, ATP12A, ATP6V1G2, ATP6V1H, AXIN2, BAG1, BCDIN3D, BEND7, BICDL2, BIRC6, BMP7, BPNT1, BRD1,
BRD10, BRWD3, BTG2, C10orf143, C12orf42, C15orf61, C1orf115, C1orf56, C4orf50, C5orf63, CACNB4, CAPS2, CASP7, CBARP, CCDC120, CCDC122, CCDC157, CCDC194, CCDC50, CCDC8, CCNJ, CD226, CDKL1, CDKN1A, CDRT4,
CEACAM19, CELF6, CELSR1, CENPE, CENPT, CEP44, CFAP276, CHAC1, CHI3L2, CHMP4A, CHST10, CIART, CLK3, CMBL, CNDP1, COG3, COIL, COL6A6, COX19, CPA2, CPS1, CRY2, CRYZL1, CSAD, CSGALNACT2,
CSRP2, CSTF3, CXCR2, CYB5D2, CYB5R2, CYB5R4, CYP2A6, CYP4F2, DCAF5, DCDC1, DDIT4, DDRGK1, DEDD, DNAAF4, DNAH12, DNAI2, DNAI7, DNHD1, DOC2B, DOCK8, DRC3, DRC5, DTX1, EEF1AKMT1, EFCAB5,
EFHC1, EFNB2, EHHADH, ELK4, EPS8L2, ERF, ERG, ERN1, ESPL1, ETV3, FAIM, FAM107A, FAM114A2, FAM149B1, FAM20A, FAM241B, FAM89A, FANCB, FBLN5, FBN1, FBXO6, FBXO8, FCER2, FGD3, FHIP2B,
FLVCR2, FMN2, FN3K, FOXJ2, FOXL2NB, FUCA1, FYN, GAB2, GADD45B, GAK, GAL3ST4, GALNT13, GALNTL6, GBP2, GCFC2, GCLM, GCNT3, GCSAM, GET3, GFRA1, GFRA3, GHDC, GJB7, GLB1L2, GLIPR1,
GLRA3, GNE, GNGT1, GOLGA6L9, GPATCH11, GPR155, GRM7, GSDMB, GSG1L, H2BC14, H2BC21, H2BC4, H4C8, HAUS3, HAUS7, HEMK2, HEPHL1, HERC5, HERPUD1, HLA-DOA, HTR3A, HYDIN, ID3, IER3, IFI6,
IGF1, IL23A, IL6ST, INCENP, INTS7, IQSEC3, IRS4, ISM1, ITGAM, ITPRIPL1, JAKMIP3, JRKL, JUN, KBTBD6, KCNMB2, KCTD7, KHDC4, KIAA0408, KIAA2012, KIAA2013, KIF26B, KLC4, KLF6, KLHL13, KLHL26,
KLK13, KLRG1, KPNA4, LACTB2, LARGE2, LCA5L, LHX4, LIMS1, LPGAT1, LRCH2, LRP5, LRRC9, LYPD6B, LYSET, LYST, MAP3K8, MAPKAPK5, MARCHF4, MATN4, MBNL3, MCEE, MCOLN1, MCTP2, MDM2, MED16,
MED30, MEGF10-DT, METTL2B, MGAT1, MICOS13, MISP3, MKRN2, MKRN2OS, MMP20, MOAP1, MOSPD1, MOSPD2, MPI, MPV17L2, MR1, MRE11, MRM1, MRPS14, MSH4, MTBP, MTFR1L, MTMR1, MTX3, MX1, MX2,
MXI1, NAGA, NAGPA, NALCN, NECAB3, NECAP1, NEU3, NFATC1, NHSL3, NKD1, NKIRAS2, NME7, NOC4L, NOP14, NOP9, NPB, NPNT, NPY, NRK, NSMCE3, NUDT12, NUDT14, NUDT4B, NUDT6, NUF2,
NUP62CL, NUS1, OLFM1, OMD, OOSP1, OR2AG2, ORMDL2, OTUD7B, P2RY11, PABIR3, PACRGL, PADI4, PARD6A, PARVB, PC, PCDH1, PCMTD2, PCSK2, PDE4C, PER2, PGLS, PHETA2, PIK3C2B, PKMYT1, PLA2G15,
PLA2G6, PLEKHH1, PLET1, PLIN2, PLPPR1, PNPLA1, PNPO, POU2AF2, POU2F1, PPFIBP2, PPM1K, PPP1R26, PPP1R37, PPP6R1, PRDM11, PRDM5, PRDM7, PRKAB1, PRKX, PRMT6, PROCR, PRRG3, PRRT2, PRSS51, PTCHD4,
PTP4A3, PTPN7, PTPRU, PTTG1IP, PWWP2B, PYY, RAB24, RAD51AP1, RAD52, RADX, RASA1, RASEF, RBKS, RBP2, RDH12, RFX5, RHOH, RIMKLA, RIN2, RIPOR1, RMND5A, RNASEL, RNF135, RRP8, RTL6,
RTL8B, RWDD1, RXFP1, SAPCD2, SAT2, SDC3, SDCCAG8, SEC14L3, SEC14L4, SEC22A, SEC24B, SELENON, SEMA3B, SEMA4A, SEMA6D, SEMA7A, SERHL2, SERP2, SERPINE1, SERTAD1, SF3B3, SFR1, SFXN2, SGIP1, SGMS2,
SH3BGRL2, SHISA4, SIT1, SKA2, SKIC2, SLC10A3, SLC16A13, SLC25A10, SLC25A44, SLC25A53, SLC27A1, SLC28A3, SLC29A3, SLC35B2, SLC35F3, SLC37A2, SLC38A10, SLC38A5, SLC39A10, SLC43A3, SLC4A2, SLC6A9, SLC9A9, SLCO2B1, SLCO5A1,
SLF2, SMCR8, SMOC2, SOX9, SP2, SPACA6, SPARCL1, SPDYE2, SPDYE3, SPRYD7, SPSB2, SPTY2D1, SREBF1, SSX2IP, STAC3, STXBP2, SUGT1, SULF2, SUPT7L, SURF2, SUSD4, SVEP1, SYCP2L, SYNM, SYT11,
SYT9, SYTL2, SYTL3, TADA2B, TAF13, TAFA4, TAFAZZIN, TAS2R19, TCAF1, TCTA, TCTN1, TDRKH, TECPR1, TEK, TEX14, TEX2, TFEB, TGFB1, THAP1, THRAP3, TIMM9, TIMP4, TINCR, TIRAP, TK2,
TMEM102, TMEM108, TMEM125, TMEM140, TMEM145, TMEM200A, TMEM215, TMEM216, TMEM39B, TMEM41A, TMEM92, TNFRSF10A, TPH2, TPRA1, TRAF3IP2, TRAF6, TRAPPC6B, TRHDE, TRIM32, TRIM60, TRIM73, TRIM8, TRPM1, TRPV1, TSHZ3,
TSPAN18, TSPAN31, TSPYL2, TTC13, TTC21A, TTC6, TUBGCP6, TVP23C, UBALD1, UCMA, ULK3, UNC80, USE1, VAT1L, VCF2, VCPKMT, VEGFA, VIPR2, VLDLR, VWA1, VWA5A, WDR17, WDR45, WDR47, WDR77,
WDR81, WNT4, WRAP73, WWTR1, XDH, XKR4, XKR5, XPA, XRCC3, YAF2, ZAN, ZBED5, ZBTB14, ZBTB2, ZBTB24, ZBTB26, ZBTB4, ZBTB45, ZBTB49, ZDHHC24, ZFP41, ZIC1, ZMIZ1, ZNF114, ZNF169,
ZNF200, ZNF202, ZNF227, ZNF266, ZNF277, ZNF417, ZNF433, ZNF461, ZNF490, ZNF502, ZNF528, ZNF549, ZNF552, ZNF562, ZNF628, ZNF687, ZNF70, ZNF713, ZNF845, ZNF92, ZSCAN29, ZUP1
